Set: colchicine DB01394 human GSE4090 sample 2696
Species: Homo sapiens
Database: Enrichr library Drug Perturbations from GEO
Study: GSE4090
Set type: genes differentially expressed after treatment with a drug or compound
Resource: http://www.ncbi.nlm.nih.gov/geo/

Up-regulated or higher (260):
ACSL4, ACY3, ADAMTS1, ADH6, ADO, AIMP2, AKAP12, ALDH1L2, ALDOB, ALPL, AMD1, ANKH, ANKRD50, ARHGAP10, ARHGAP24, ARL4C, ARSI, ASB1, ASMTL, ATOX1, B3GAT1, B3GNT5, BACH1, BCAN, BIRC3,
BMP2, BMS1P20, BNIP2, C3orf52, CAMTA1, CARD8, CARM1, CARS1, CCBE1, CD47, CD55, CD84, CD99P1, CDCA8, CDH11, CDV3, CEBPB, CEP55, CFAP47, CIB1, CLIP1, CMTM4, CNRIP1, COL4A5, CORO1C,
COXFA4L3, CP, CRNDE, CRYBG2, CX3CL1, CXCL12, CYP1B1, CYRIA, DDIAS, DEPDC1, DEPDC1B, DGKD, DHDDS, DOCK10, DR1, DUSP22, DUSP8, EGFR, EGR3, EIF3A, EML1, ESF1, FAM167A, FAM219A, FAM91A1,
FBLN5, FCRLA, FEM1B, FGF5, FLT1, FNDC3A, FOSL1, FOXK1, FSTL3, GAD1, GALNT12, GALNT6, GDF5, GDI1, GFPT2, GLIPR1, GOLT1B, GPNMB, GRB10, GULP1, HABP4, HEY1, HS6ST3, IER5L, IQGAP3,
ITGA2, ITGAV, ITGB8, ITPKB, JUNB, KDF1, KIF14, KITLG, LAMB2P1, LAMB3, LINC00673, LOC100288181, LOC100506860, LOC101926963, LOC101929690, LOC149194, LOC644135, LRP8, LURAP1L, LY6K, LYST, MAF, MAFF, MAFK, MALSU1,
MAP7D3, MARK4, MAST2, MATN2, MB, MFAP4, MGLL, MGRN1, MICAL2, MIR100HG, MMGT1, MMP24OS, MOGS, MT1M, MTHFD2, MXD1, MYH9, MYLK, NAV2, NBPF19, NBR1, NDC80, NDRG1, NEDD9, NEK2,
NEXN, NF2, NFKBIZ, NPC1, NRXN3, NSD1, NUP98, OCIAD2, ODF2, OSBPL8, OSGIN1, OTULINL, P3H2, PABIR1, PAK4, PAMR1, PCTP, PDCD2, PGRMC2, PHTF2, PIK3CD, PLEKHO1, PMAIP1, PMEPA1, POLR3G,
PPARGC1A, PPL, PPP1R13L, PRKCA, PRR16, PTPN3, PWRN1, RAB11FIP4, RAB23, RAB3IL1, RASD1, RASGEF1C, RASSF1, RBM47, RGMB, RGPD2, RHBDF2, RNF43, RNF7, RPS19, RPS6KL1, RRAS2, RUMY2, RUMY4, RUNX1,
RWDD1, SACS, SAGE1, SCLT1, SDAD1, SGO2, SH3BGRL3, SIAH2, SKA1, SLC22A17, SLC25A24, SLC41A1, SLC41A2, SLC7A1, SLC7A2, SMAGP, SMIM12, SNHG16, SNTB1, SPOCD1, SPRED1, SSH1, SSPN, SSR3, ST3GAL6,
STC1, STC2, SUSD4, TACC3, TESC, TGFB2, TM4SF18, TMEFF1, TMEM119, TMEM158, TMEM185B, TMEM217, TNFSF15, TPTE, TPX2, TRAF1, TRIO, TRPA1, TSC22D2, TTC7B, TTLL12, UBR4, UCK2, UGGT2, VAMP2,
VKORC1L1, WDFY1, WFDC21P, WNK2, ZBTB33, ZMIZ2, ZNF169, ZNF787, ZNF850, ZNRD2

Down-regulated or lower (340):
DEPP1, DLGAP4-AS1, DACH1, HNMT, ATRNL1, ST3GAL5, ATP13A2, PRICKLE1, ERH, TSPAN13, VASH1, COBL, RSBN1L, ST18, PPIP5K1, ZNF830, TCF19, RGS4, MCM2, SLC7A5P2, KCNMB4, NIBAN2, EGLN2, ZBTB6, KAT7,
SCD, C19orf25, RCBTB2, RAB6A, RALB, TMEM37, EFCAB10, CC2D1A, TGM2, POLR3GL, RCC1L, ANKS1A, TNFSF10, LTBP4, EGFL6, MIR503HG, C20orf204, RILPL2, SHMT1, RCC2, CNPY3, PEX12, MCHR2-AS1, RNF152, MRTFA,
ADGRL2, ACSS1, LINC02587, TRAF3IP2, WSB1, PDE4B, BRF2, TTC5, KLHL22, IKBKE-AS1, INAFM2, FAXDC2, LMO2, AP2A2, CTSZ, PIK3C2B, SPATS2, COPZ2, ABLIM1, CYBA, CAVIN2, GATA4, SLC22A23, MUM1, SASH1,
TUNAR, REXO2, CYB5B, KMT2C, MYCBP2, NEK6, RMI2, RHOJ, AMPH, ELOVL4, DHRS3, C1QTNF6, MACROD1, METTL18, CD180, TRIM25, EXOG, APEX2, MAOA, TNS2, RFTN1, TGFBR3, MRPL16, FBXO46, AIF1L,
SLC2A10, GJA9, LOC101928651, SAMD9L, PCBP2, KIAA0319L, NUDT4, CIZ1, IRF2, PDE8A, BTN3A3, LAP3, MYH10, TENT5C, NUDT4P2, BRD3, B3GNT2, GIMAP2, ZNF74, RIBC2, FAM167B, ARHGEF37, RNF150, SRRT, COMMD4,
ORAI1, TCIM, ACSF2, TRIM8, SH3BP2, UNG, MTUS1, ZNF142, FKBP10, PPFIBP1, XTBD1, STEAP2, SEPTIN9, NLGN2, GNB1, PTGIS, CDCA7, SLC22A4, KHK, LAMP5, HLCS, RPS6KA5, SEMA3F, LRP5, CARHSP1,
HELLS, NRGN, FAT4, GNAO1, TP53I3, MPZL3, NASP, SHISA9, TMEM106C, UTP11, HERC6, NEK4, ARRDC3, GOLGA7, EIF3L, RNF144B, IRF2BP2, NRARP, LGI2, CHST2, LDB2, DCTPP1, EOLA1, CBX6, TNRC6B,
TCTA, OAS2, CLSTN3, PHF8, RNF144A, JADE2, NFE2, TMEM86A, USP22, PGBD2, ING4, RBM8A, RBM6, VASP, CGNL1, MS4A4A, CAVIN3, ALG8, STON1, ISOC2, TCEA3, TSLP, VSIG10, SLC38A3, SNHG1,
MYLIP, ACE, DSTYK, WASF3, PTPRE, STAT1, BBX, EFR3B, RBPJ, TMEM144, RGN, DHX35, PIK3R3, EIF4H, KDM4A, PREX1, IGSF1, RBM4B, ILDR2, SLFN13, TRIB2, NR2F2, BIN2, MFAP2, PLEKHM2,
LRRC32, GAB3, NCOA2, ADORA2A-AS1, THSD7A, SMAP1, GPR146, DDX49, KCTD12, TRIM62, TXNRD2, MAP7D2, AFDN-DT, UBE2L6, ATXN7L3, PIR, CCDC71L, CREBRF, PSENEN, PGRMC1, SLC25A25, FILIP1, HTATIP2, CBFA2T2, ARFGEF2,
CCM2L, GPRC5A, AMIGO2, FRAT2, GDF11, ZIM2, SMIM10, NMRK1, RCOR1, LOC100128077, SALL2, ABCA6, TSC22D3, ASRGL1, SORBS3, ZMYM3, GSTA4, SNCA, AKT1S1, NEBL, CYYR1, KCNE3, PALMD, KCTD17, GTSE1,
PRPF40B, PCDHB2, SLC39A11, IGF1R, MADD, ERMP1, IER3, MLH3, EGFL7, CEP68, ENGASE, TPD52, SLC40A1, FBXO21, CNNM2, SPTLC3, ZNF268, C3orf18, SCN8A, PLAC8, PPM1D, PRXL2A, AKR7A2, DTL, YPEL2,
BST2, RNF208, UCK1, EXTL2, SYMPK, BLOC1S6, YTHDC1, EPSTI1, PLEK, SRGAP2D, C1orf115, VWA5A, MAL2, MDFI, HIRA, TMEM258, PAOX, TAF10, NCKIPSD, PDE4D, ARMC7, GIMAP5, TNFRSF11A, GAS7, NUDT11,
MBD4, LIG1, HERC2P9, THEM4, SEMA6C, GATA2, ADD1, TMEM88, NUDT4B, SKP2, R3HDM4, ASB9, CDH24, SNCAIP, NAPRT
